MS4A4A
Homo sapiens, Harmonizome dataset LINCS L1000 CMAP CRISPR Knockout Consensus Signatures

Link: https://ncbi.nlm.nih.gov/gene/51338
Set type: gene perturbation
Association: gene-gene associations by differential expression of gene A following perturbation of gene B
Measurement: gene expression by L1000 assay

Increased expression (233):
CXCL14, SSBP2, STXBP2, HS2ST1, LCP1, FBP1, DCXR, IGFBP1, CDKN1B, IMPA2, SDC4, GPC3, ARG2, NTS, FASN, CDC20, NEK2, PLIN2, POLE2, HAMP, SYNM, SLC43A3, DLGAP5, SKIC2, BIRC5,
SFRP1, GABRE, PRDX2, EEF1A2, MYBL1, INSIG1, COMMD8, CDKN2C, CEBPA, KRT18, TXNDC9, REEP1, FABP1, CD40, TCTA, TMT1A, XPO7, SLC37A4, GSTM3, CALR, SERPINF1, SDC2, GAPDH, TACC3, THBS4,
TMEM14B, SLC29A1, HADHA, DNAJA3, MAD2L1, MELK, SPC25, TMEM106C, LPCAT1, PRPF4, SELENBP1, KLRB1, FGFR3, ENO2, GRAMD1C, OLFM1, KANK2, FAM13A, AKR7A2, AURKB, PLK1, RRAGA, COL6A1, TMEM38B, RGS5,
ASF1B, GRHPR, RPA3, COL6A2, SLC6A8, ARHGAP29, BAG6, FADS1, OLFM4, CCNF, UGT2A3, SLC2A4RG, ZBTB18, PSPH, DEGS1, CBS, ATP1A1, TLN1, NINL, TRIP13, PPP3CB, TFPI, ACADVL, MYBL2, RPS5,
INSR, ELOVL6, SFTPB, LSM2, PIMREG, NRGN, ITGAE, SLC39A8, PRRC2A, BCAP31, LRRC17, CCNA2, CDC25B, CDCA3, HOXC6, GTSE1, ALB, MB, RNASEH2A, ESR1, FBLN2, CD320, ACAT2, IRAK1, MMP2,
BSG, TRMT5, NSMF, DLK1, DEK, NEIL3, TUBB2B, DCK, LYZ, RMI1, MAOA, CALCA, ADGRG6, KIF15, APOB, IDH2, COLEC12, BANP, RUVBL1, APOA2, BEX1, SERPING1, NHS, SLC3A1, LBR,
INTS1, CPE, PCSK1N, FOXM1, DIRAS3, MPP1, HOMER2, TBCD, SYBU, PAH, COPS4, GINS1, SLC47A1, ASH2L, PAFAH1B3, TUBG1, SUV39H1, LMO2, ACTL6A, KIF20A, L1CAM, FRZB, CST3, BUB1, SNCA,
ESPL1, CHST2, SLIT2, NQO2, SMC1A, ASF1A, NID1, MGLL, TK1, SLCO4A1, MMRN1, NCAPH, CDC45, GNAS, RLIG1, CDK1, GIPC2, NSL1, PRIM1, AK4, CETN2, MAEA, CCNB2, RBM6, SLC75A1,
CLU, TMX4, TMEM158, PSD3, ADCY1, EMP2, YKT6, KIF18B, PEX2, IKBKE, CRLF1, NMU, NVL, TMSB15A, HPF1, SNRPB, RAB20, AMBP, CEP15, IFRD2, MATN2, COL1A2, GPC4, INPP5A, DAZAP1,
CYP2B6, OIP5, CPS1, HNRNPA2B1, BAMBI, GBA3, GMDS, BANK1

Decreased expression (225):
COG7, IFI27, LTF, LXN, NPIPB3, S100A8, MAP7, HSPA1A, HMOX1, SERPINB2, S100P, S100A9, FIS1, TACSTD2, MX1, CST7, PTGER4, KRT7, POLDIP2, FAM171A1, ADD3, ALOX5AP, LCN2, CD48, CXCL8,
SLPI, ANXA3, CA2, PCDH9, KRT6A, CDKN1A, LY96, CTSS, TENT5A, KRT5, ISG15, CD14, FHL2, RARRES1, IRS2, HSPB8, CDK14, TIMP3, ALCAM, SFRP4, EMP1, CAPN3, TARP, NRCAM, CUX1,
RNF125, ANXA1, HTRA1, G0S2, INHBA, CPA3, MVP, TRIB2, CSTA, THBS1, RND3, SPRED2, GAB2, PRTN3, CEACAM1, GPRC5A, GALNT3, MMP8, EIF1AY, IFI44L, ZNF652, CEACAM6, CHAC1, HLA-DQA1, TRIM22,
CFB, AOC1, YBX3, BBOX1, MIR22HG, GJA1, SNAI2, PAK1, TGFBI, MFAP5, DNAJB9, H2BC5, AKAP8, IGFBP6, PLAAT3, CLTB, PRSS23, PIEZO2, KRT17, CRYAB, TNFRSF10B, H2BC12, ATF3, LIMCH1, CEACAM8,
GADD45A, CCNB1IP1, FABP7, RGCC, RBMS1, EGR1, SOX4, PTP4A1, FRMD4B, HSPH1, ZNF277, SCGB2A1, ZNF394, PMAIP1, IRF7, RGS4, COL15A1, LBH, H2AC6, KLF6, ASS1, GPM6B, AKAP12, KLF4, LAMC2,
TNFAIP3, COG5, BIK, NMD3, TNFSF10, PLK2, IFI6, CALB1, TSPAN1, OPTN, MYC, POSTN, ITGAM, DNAJB2, AREG, FXYD3, KLF5, ARPC1B, ASNS, SERPINB5, OAS3, YPEL5, JAG1, BCL2A1, LAMB3,
MPO, SSR3, PADI2, CTSD, DNAJB6, KIFAP3, PERP, CEMIP, MPHOSPH8, LGALS3BP, SPATS2L, CORO1A, PUF60, TCN1, CXCL13, DUSP5, ZMAT3, DEFA4, GALNT1, JMJD6, SLC2A3, ESRP1, NMRK1, CLDN8, IFIT1,
ADAM10, MLLT11, KRT81, DAB2, LITAF, AKAP9, PRKCQ, CTTN, CTSG, SIK1, SLC31A2, CD55, ETHE1, REEP5, JUNB, OXA1L, GZMA, CD59, SLC16A1, TSC22D2, SPTBN1, BPI, RASGRP1, EVI2A, PTHLH,
ZKSCAN1, CD200, SLC38A1, COMP, IL1A, RRS1, KRT14, CDA, ENC1, ISG20, AZGP1, AGTR1, DIPK1A, IER5, ITGA4, TTN, AGAP1, SPINK1, PFKFB3, MCL1, NPR3, MSMB, AKR1C2, CYTIP, INAVA
